Gene set: BRD-K03449891_foretinib_A549_24_h_1.11_um
Species: Homo sapiens
Database: Harmonizome dataset LINCS L1000 CMAP Signatures of Differentially Expressed Genes for Small Molecules
Set type: small molecule perturbation
Association: gene-small molecule associations by differential expression of gene following small molecule perturbation
Measurement: gene expression by L1000 assay

Increased expression (67):
- ADAMTS5 (ADAM metallopeptidase with thrombospondin type 1 motif 5)
- ABAT (4-aminobutyrate aminotransferase)
- ISG15 (ISG15 ubiquitin like modifier)
- SCD (stearoyl-CoA desaturase)
- ALB (albumin)
- ALDH5A1 (aldehyde dehydrogenase 5 family member A1)
- FEZ1 (fasciculation and elongation protein zeta 1)
- BAX (BCL2 associated X, apoptosis regulator)
- F5 (coagulation factor V)
- SLC39A14 (solute carrier family 39 member 14)
- MYLK (myosin light chain kinase)
- SCNN1A (sodium channel epithelial 1 subunit alpha)
- TFF1 (trefoil factor 1)
- LAMP2 (lysosome associated membrane protein 2)
- ORC1 (origin recognition complex subunit 1)
- APOA1 (apolipoprotein A1)
- SEMA3C (semaphorin 3C)
- CETN2 (centrin 2)
- CFB (complement factor B)
- S100A8 (S100 calcium binding protein A8)
- GSTA1 (glutathione S-transferase alpha 1)
- PON2 (paraoxonase 2)
- BBOF1 (basal body orientation factor 1)
- SPINK1 (serine peptidase inhibitor Kazal type 1)
- DSP (desmoplakin)
- BAALC (BAALC binder of MAP3K1 and KLF4)
- STC1 (stanniocalcin 1)
- TOX3 (TOX high mobility group box family member 3)
- SERPINA1 (serpin family A member 1)
- ZNF395 (zinc finger protein 395)
- PTN (pleiotrophin)
- GJA1 (gap junction protein alpha 1)
- SCD5 (stearoyl-CoA desaturase 5)
- 1060P11.3
- SFRP1 (secreted frizzled related protein 1)
- MSMO1 (methylsterol monooxygenase 1)
- RNF128 (ring finger protein 128)
- CEBPD (CCAAT enhancer binding protein delta)
- SLC1A1 (solute carrier family 1 member 1)
- GAA (alpha glucosidase)
- ENPP1 (ectonucleotide pyrophosphatase/phosphodiesterase 1)
- BLNK (B cell linker)
- ALCAM (activated leukocyte cell adhesion molecule)
- P4HTM (prolyl 4-hydroxylase, transmembrane)
- IRS1 (insulin receptor substrate 1)
- TM4SF4 (transmembrane 4 L six family member 4)
- FGB (fibrinogen beta chain)
- CYFIP2 (cytoplasmic FMR1 interacting protein 2)
- FAS (Fas cell surface death receptor)
- PDE4DIP (phosphodiesterase 4D interacting protein)
- ALDOB (aldolase, fructose-bisphosphate B)
- RAMP1 (receptor activity modifying protein 1)
- SELENOP (selenoprotein P)
- MAGED2 (MAGE family member D2)
- ORAI3 (ORAI calcium release-activated calcium modulator 3)
- ORM1 (orosomucoid 1)
- LDLR (low density lipoprotein receptor)
- PAWR (pro-apoptotic WT1 regulator)
- ANXA4 (annexin A4)
- CES1 (carboxylesterase 1)
- SERPINI1 (serpin family I member 1)
- STOM (stomatin)
- AZGP1 (alpha-2-glycoprotein 1, zinc-binding)
- PLPP3 (phospholipid phosphatase 3)
- NEBL (nebulette)
- IFI27 (interferon alpha inducible protein 27)
- CUTA (cutA divalent cation tolerance homolog)

Decreased expression (36):
ASRGL1 BRCA1 CAB39 CCNA2 CDC25A CDC45 CELF2 CENPA CEP55 CIT DLGAP5 DNM1L DTL ESPL1 FEN1 G3BP1 GSTP1 HSPA8 KIF14 KIF18B LDHB LEF1 LMNB1 LUM MAGEA3
MELK MKI67 MYBL2 NEAT1 POLE2 PRC1 PRMT5 PRPF4 RANBP1 TBC1D4 TIAM1
